Organism: Mus musculus
Source: Enrichr library HDSigDB Mouse 2021
Set type: gene signatures collected for Huntington's disease research
Resource: https://www.hdinhd.org/

Genes (148):
Mapkapk3, Lgr5, Lgalsl2, Mstn, Txlnb, Galntl6, Gucy1b2, Clcn3, Oxnad1, Sos2, Son, Trib1, Fitm1, Pax3, Mss51, Osbpl6, Lrrn1, Cep85l, Col4a4, Rxrg, Usp38, Cerkl, Cab39, Ropn1, Phtf2,
Fam220a, Spag17, Nedd4, Dnah11, Unc13b, Gab1, Ampd1, Sf3a3, Myoz3, Acsf2, Cipc, Sema6d, Tecrl, Sgca, Hfm1, Cxxc4, Spx, Trim63, Gas2, Pebp4, Dlk1, Prepl, Cd38, Nkain1, Prrg1,
Eif3l, Boll, Acot1, Ppp1r3a, Phkg1, Gpd2, Grb10, Arrdc2, Ppp1r36, Tcp11l2, Rcbtb1, Pex5l, Sox6, Gamt, Cdh2, Scn2b, Alpk2, Asb18, Aqp4, Scn7a, Ccdc62, Rasl10b, Nek10, Pfkfb1, Colq,
Hspb2, Tnks2, Col4a3, Nop10, Mpp7, Fsd1l, Neo1, Foxp2, Dnajb5, Bard1, Ripor2, Gpd1l, Agmat, Slc44a5, Bhlhe41, Kpna3, Nrep, Sim1, Psmb6, Rspo3, Tmem108, Jph1, Pkp2, Ppox, Kif1b,
Mlf1, Sim2, Six1, Zbtb44, Wbp1l, Asb8, Rasgrp3, Bach2, Chgb, Satb1, Rab10, Styx, Cenpo, Agbl1, Tyrp1, Col4a5, Tet1, Mrpl23, Tent5c, Ppm1j, Ms4a4a, Lmod3, Ikzf2, Prkcq, Synj2bp,
Dvl1, Pdp1, Nrg4, Nedd1, Kcnq5, Mrpl40, Cxadr, Pyroxd1, Hspa2, Art3, Abcb4, Esr1, Nipal1, Pwwp3b, Rhobtb1, Gadl1, Hcn1, Slc2a12, Ppp1r1c, Rock2, Cacna2d1, Sema3c, Zyg11b

Gene set: Genes Up-Regulated In Myotonic Dystrophy 2 Vs Non-Myotonic Dystrophy Markers In Human Skeletal Muscle GSE48828
Study: GSE48828
